Set: BRD-A17411484_-666_MCF7_6.0_h_10.0_um
Species: Homo sapiens
Database: Harmonizome dataset LINCS L1000 CMAP Signatures of Differentially Expressed Genes for Small Molecules
Set type: small molecule perturbation
Association: gene-small molecule associations by differential expression of gene following small molecule perturbation
Measurement: gene expression by L1000 assay

Increased expression (8):
- ICAM2 (intercellular adhesion molecule 2)
- KCTD12 (potassium channel tetramerization domain containing 12)
- HSP90B1 (heat shock protein 90 beta family member 1)
- PLBD1 (phospholipase B domain containing 1)
- TMEM176B (transmembrane protein 176B)
- HOPX (HOP homeobox)
- TPM2 (tropomyosin 2)
- 1060P11.3

Decreased expression (7):
C3, CFB, FADS1, FOXC1, GPRC5A, RNF167, SRC
